R1881 13766 human GSE22606 sample 3049
Homo sapiens, Enrichr library Drug Perturbations from GEO

Study: GSE22606
Set type: genes differentially expressed after treatment with a drug or compound
Resource: http://www.ncbi.nlm.nih.gov/geo/

Up-regulated or higher (324):
AADAT ABCC4 ABHD2 ABHD3 ACOX3 ACSL3 ADAM7 ADRB1 AFF3 AGR2 AGTRAP AKAP12 ALDH1A3 ALDH4A1 ANG ANGPT2 ANKH ANKRD37 APOD AQP3 ARHGAP45 ARHGEF18 ARPC1B ASRGL1 ATAD2
ATF3 AZGP1 B3GALT4 BAIAP2L1 BBS4 BHLHE40 BICD2 BIRC3 BMPR1A BMPR1B C17orf58 C19orf48P C1orf116 C1orf21 C2orf76 C9orf152 CA5BP1 CADPS2 CAP2 CARMIL1 CCDC141 CCL20 CD177 CDKN2B CDYL2
CEMIP2 CENPN CLTRN COL10A1 CORO2A CRLS1 CRYAB CRYBG1 CRYM CTBP1-AS CTNNA2 CXCL10 CXCL11 CXCL8 CXCR4 CYP11A1 CYP2U1 CYP3A5 CYTH1 DBI DEGS1 DEPP1 DHCR24 DHRS3 DNAJC10
DNALI1 DUBR DUSP5 ECI2 EDEM3 ELL2 ELOVL5 ELOVL7 EMP1 EPDR1 ERO1A ERRFI1 EXTL2 F2RL1 F5 FAM13A-AS1 FAM174B FBXO38 FBXO6 FHDC1 FKBP1B FKBP5 FLJ31715 FOXQ1 FZD5
GALNT7 GJB2 GLMP GLRX2 GNMT GPD1L GPR158 GPT2 GSTT2 H2AJ HEBP2 HERC3 HERC5 HERPUD1 HES1 HES6 HHIPL2 HMGCR HMGCS1 HMGXB3 HMOX1 HOMER2 HPGD HSD11B2 IFI35
IFIT2 IGF1 IGF1R IL32 IMPA2 INPP4B INSIG1 IQGAP2 IRF7 IRS2 ISG20 ITGAV KCNMA1 KCTD9 KDELR3 KLF4 KLF5 KLK2 KLK3 KLK4 KRT19 KRT6A KRT6B LAMC1 LAT2
LIFR LIN7B LOC100133660 LOC100506661 LOC100507039 LOC100996425 LOC81691 LPAR3 LXN MAF MAFF MALL MALT1 MAOA MAP2 MBOAT2 MERTK MGLL MICAL1 MIPEP MIR22HG MMP12 MNMIP1 MPC2 MPHOSPH9
MRPS18A MTFP1 MTMR9 MVP MYBPC1 MYO1B NBL1 NCAPD3 NCEH1 NDFIP2 NDRG1 NEURL3 NFKB2 NFKBIA NFKBIE NIBAN1 NKX3-1 NMI NTAQ1 NTN4 OAS1 OAT ODC1 OPTN OR51E2
ORM1 ORM2 OTULINL PACS1 PAK1IP1 PCOTH PCTP PDIA5 PEA15 PEX10 PFKFB2 PGC PLPP1 PLPP5 PLPP6 PMEPA1 PNLIP PNMA1 PRAG1 PRKCH PROSER2 PSCA PSMB9 PTGER4 PTPN21
PTPRM RAB27A RAB3B RASD1 RBM24 RELB REPS2 RFX6 RHOU RNASE4 ROR1 RPS16P5 RRAS RSAD2 S100P SACS SASH1 SAT1 SCD SDCBP2 SEC11C SECTM1 SELENOP SEMA3C SERHL2
SERPINA3 SERPIND1 SERPINE2 SFN SH3BGRL SHROOM2 SIPA1L2 SLC15A2 SLC16A6 SLC2A3 SLC35F2 SLC39A10 SLC41A1 SLC43A1 SLC44A4 SLC45A3 SLC7A11 SMIM31 SMPD2 SMS SNAI2 SOAT1 SOCS2 SORD SPCS3
SPOCK1 SPRYD7 SQLE ST6GALNAC1 STEAP4 STK39 STYK1 STYXL2 SYNGR3 SYNJ1 TARP TBC1D4 TCIM TENM1 TFF1 TM4SF1 TMCC3 TMEM120A TMEM79 TMPRSS2 TMTC2 TNFAIP3 TNFAIP8 TNFRSF11A TNFRSF19
TNIP2 TPD52 TRGC2 TRIM47 TRIM48 TRPM8 TTR TWIST1 TXNDC16 TYMP TYRP1 UAP1 UBD UGT2B28 VEGFA VLDLR WFDC21P WIPI1 ZBTB16 ZBTB24 ZG16B ZNF385B ZNF613 ZPLD1

Down-regulated or lower (276):
ABCA12, ABCG1, ABCG2, ABLIM1, ACER3, ACKR3, ACTRT3, ADAM2, ADAMTS1, ADM, ADORA2B, AIDA, AMIGO2, ANKRD20A9P, ANLN, ANP32E, ANXA9, ARHGAP20, ASZ1, ATG3, ATP11C, ATP1B1, BAGE4, BARD1, BCHE,
BIRC5, BLNK, BMF, BMX, BROX, BUB1B, C14orf132, C16orf89, C1orf53, C4orf46, CACNA2D2, CAMK1D, CAMK2N1, CAPN5, CCDC74A, CCDC83, CCDC9B, CCNA2, CCNE2, CD274, CDC20, CDC6, CDCA2, CDCA3, CDCA5,
CDCA7L, CDCA8, CDK1, CDK8, CDKN3, CENPA, CENPE, CENPU, CENPW, CEP55, CKAP2L, CLSTN3, CNBD1, COBLL1, COL3A1, COL5A2, COLCA1, COLEC12, CRACD, CSMD1, CTSH, CTTNBP2NL, CYFIP2, DDC, DENND1B,
DEPDC1, DEPDC1B, DGKH, DIO1, DLGAP5, DNAJC12, DOCK3, DTL, E2F8, EEIG2, EFHC2, EGLN3, ENO2, ENPP5, EPS8, FDX1, FGF13, FIGNL1, FLJ22184, FOXD1, FOXM1, FSCN1, FZD3, GAS2L3, GASK1B,
GBP2, GCG, GGH, GINS1, GLCCI1, GPC6, GPER1, GPNMB, GPR63, GRAMD1C, GRB10, GRB14, GUSBP1, H4C3, HACL1, HEPACAM, HIBADH, HMMR, HOXC13, HOXC9, ID3, IGFBP2, IGIP, IL17RB, IL1RN,
IL36G, INSIG2, INTS8, JAKMIP1, KIF11, KIF14, KIF15, KIF18B, KIF20A, KIF2C, KIF4A, KLHL1, LAPTM4B, LINC00161, LINC00623, LINC00648, LINC00869, LMNB1, LOC100289026, LOC100506591, LOC100510692, LOC145837, LONRF2, LPCAT4, LRRC31,
LRRC49, LRRN1, LUZP2, MACIR, MAN1A1, MANEA, MAPRE2, MAST4, MELK, MID1, MIR600HG, MMP16, MND1, MTERF2, MYB, MYBL2, MYH10, MYNN, MYRIP, NADK2, NAP1L5, NCAPG, NDC80, NDUFAF4, NEK2,
NET1, NFAT5, NIPSNAP3A, NME7, NMU, NRG3, NTS, NUAK1, NUF2, NUP93, NUSAP1, ODAM, OIP5, OPRK1, OSR2, OTUD3, PABPC5, PBK, PCDH11Y, PCDHB5, PCLAF, PDP1, PEG3, PEG3-AS1, PFKM,
PHC1, PIK3R3, PIMREG, PKIG, PLA2G2A, PLCB4, PLK1, PPP1R14C, PRAC1, PRC1, PTBP2, PTPN13, PTPRR, PTTG1, PWAR5, RAD51AP1, RANBP3L, REEP1, REG4, RGL1, RILPL2, RLN2, RRM2, RUMY4, SALL2,
SAMD13, SELENBP1, SEMA6A, SEPTIN3, SERPINI1, SESN1, SESN3, SH3RF1, SI, SLAIN1, SLC12A6, SLC16A14, SLC18B1, SLC44A1, SLITRK3, SMIM3, SORL1, SOX11, SPAG5, SPC25, ST7, STAC, STRBP, STXBP5L, SUSD4,
SUSD6, SYBU, TACC3, TK1, TMEM144, TMEM38B, TMSB15A, TMTC3, TOP2A, TOX3, TP53INP1, TPX2, TRPS1, TSHZ3, TSLP, TTK, TUBA1A, TUBB4A, TULP4, TXNIP, UBE2C, UGT2B15, UGT2B17, UHRF1, ZBTB43,
ZNF462
